Organism: Homo sapiens
Source: Harmonizome dataset Carcinogenome Chemical Perturbation Carcinogenicity Signatures
Set type: small molecule perturbation
Association: gene-small molecule perturbation associations by differential expression of gene following small molecule perturbation
Measurement: gene expression by L1000 assay

Increased expression (23):
- MYLK (myosin light chain kinase)
- AGL (amylo-alpha-1,6-glucosidase and 4-alpha-glucanotransferase)
- NUDT9 (nudix hydrolase 9)
- MAP7 (microtubule associated protein 7)
- ZNF589 (zinc finger protein 589)
- DYNLT3 (dynein light chain Tctex-type 3)
- MLLT11 (MLLT11 transcription factor 7 cofactor)
- SLC75A1 (solute carrier family 75 member 1)
- PRR15L (proline rich 15 like)
- SOCS2 (suppressor of cytokine signaling 2)
- HLA-DRA (major histocompatibility complex, class II, DR alpha)
- E2F2 (E2F transcription factor 2)
- ATP11B (ATPase phospholipid transporting 11B (putative))
- RRS1 (regulator of ribosome synthesis 1)
- TREM1 (triggering receptor expressed on myeloid cells 1)
- TXNL4B (thioredoxin like 4B)
- DDX42 (DEAD-box helicase 42)
- VGLL4 (vestigial like family member 4)
- ANO1 (anoctamin 1)
- LPAR2 (lysophosphatidic acid receptor 2)
- GATA2 (GATA binding protein 2)
- ZNF84 (zinc finger protein 84)
- STK10 (serine/threonine kinase 10)

Decreased expression (22):
VAT1, UGDH, IARS2, CCNB2, ACOT9, ZW10, RNF167, GNAS, TM9SF2, HERPUD1, ITFG1, CCDC86, PPP2R5E, ZMIZ1, FGFR4, TLCD3A, TXNRD1, GTPBP8, EIF5, ADI1, CDC20, IFRD2

Gene set: CRCGN010_HEPG2_24H:M04
tris(2-chloroethyl) phosphate 5.03 um perturbation at 24 h in HEPG2 (Carcinogenome)
